# Mebendazole_SNU-1

Organism: Homo sapiens
Source: Harmonizome dataset Tahoe Therapeutics Tahoe 100M Perturbation Atlas
Set type: drug perturbation
Association: gene-drug perturbation associations by differential expression of gene following drug perturbation
Measurement: gene expression by RNA-seq

Mebendazole perturbation in SNU-1 cell line (Tahoe Therapeutics)

Increased expression (100):
- PTMA (prothymosin alpha)
- TMSB4X (thymosin beta 4 X-linked)
- EEF2 (eukaryotic translation elongation factor 2)
- FLNB (filamin B)
- ITGB1 (integrin subunit beta 1)
- PABPC1 (poly(A) binding protein cytoplasmic 1)
- ACTG1 (actin gamma 1)
- ECT2 (epithelial cell transforming 2)
- RTN4 (reticulon 4)
- EIF4A2 (eukaryotic translation initiation factor 4A2)
- EZR (ezrin)
- LPP (LIM domain containing preferred translocation partner in lipoma)
- EML4 (EMAP like 4)
- PDE4B (phosphodiesterase 4B)
- HSPA9 (heat shock protein family A (Hsp70) member 9)
- TXNIP (thioredoxin interacting protein)
- EPS8 (EGFR pathway substrate 8, signaling adaptor)
- HSP90AB1 (heat shock protein 90 alpha family class B member 1)
- ADAM9 (ADAM metallopeptidase domain 9)
- PPP3CA (protein phosphatase 3 catalytic subunit alpha)
- HSP90AA1 (heat shock protein 90 alpha family class A member 1)
- LOXL3 (lysyl oxidase like 3)
- CALR (calreticulin)
- SRRM2 (serine/arginine repetitive matrix 2)
- INPP4B (inositol polyphosphate-4-phosphatase type II B)
- RPL3 (ribosomal protein L3)
- RPL13A (ribosomal protein L13a)
- LDHA (lactate dehydrogenase A)
- CCNL1 (cyclin L1)
- MKI67 (marker of proliferation Ki-67)
- ZNF292 (zinc finger protein 292)
- RPL7A (ribosomal protein L7a)
- PPP1R15A (protein phosphatase 1 regulatory subunit 15A)
- KMT2E (lysine methyltransferase 2E (inactive))
- PRPF38B (pre-mRNA processing factor 38B)
- CRIM1 (cysteine rich transmembrane BMP regulator 1)
- FAT1 (FAT atypical cadherin 1)
- EIF4A1 (eukaryotic translation initiation factor 4A1)
- PPP2R2A (protein phosphatase 2 regulatory subunit Balpha)
- TPM4 (tropomyosin 4)
- RPS19 (ribosomal protein S19)
- EIF3A (eukaryotic translation initiation factor 3 subunit A)
- RAB27B (RAB27B, member RAS oncogene family)
- B2M (beta-2-microglobulin)
- RBM39 (RNA binding motif protein 39)
- MYOF (myoferlin)
- TPR (translocated promoter region, nuclear basket protein)
- EEF1G (eukaryotic translation elongation factor 1 gamma)
- IBTK (inhibitor of Bruton tyrosine kinase)
- ANKRD11 (ankyrin repeat domain 11)
- GFPT1 (glutamine--fructose-6-phosphate transaminase 1)
- POTEF (POTE ankyrin domain family member F)
- HDAC9 (histone deacetylase 9)
- RPL35A (ribosomal protein L35a)
- RPL19 (ribosomal protein L19)
- SLC38A2 (solute carrier family 38 member 2)
- EIF4B (eukaryotic translation initiation factor 4B)
- PICALM (phosphatidylinositol binding clathrin assembly protein)
- RAD21 (RAD21 cohesin complex component)
- ZEB1 (zinc finger E-box binding homeobox 1)
- NFAT5 (nuclear factor of activated T cells 5)
- KDM3A (lysine demethylase 3A)
- GARS1 (glycyl-tRNA synthetase 1)
- RBM25 (RNA binding motif protein 25)
- HSPD1 (heat shock protein family D (Hsp60) member 1)
- PFN1 (profilin 1)
- ANXA2 (annexin A2)
- USP3 (ubiquitin specific peptidase 3)
- MATR3 (matrin 3)
- PCBP2 (poly(rC) binding protein 2)
- CNOT6L (CCR4-NOT transcription complex subunit 6 like)
- QKI (QKI, KH domain containing RNA binding)
- RPL23 (ribosomal protein L23)
- HNRNPA2B1 (heterogeneous nuclear ribonucleoprotein A2/B1)
- HSP90B1 (heat shock protein 90 beta family member 1)
- DDIT4 (DNA damage inducible transcript 4)
- SPATS2L (spermatogenesis associated serine rich 2 like)
- EWSR1 (EWS RNA binding protein 1)
- SMC3 (structural maintenance of chromosomes 3)
- APP (amyloid beta precursor protein)
- RNF145 (ring finger protein 145)
- PLEKHA4 (pleckstrin homology domain containing A4)
- AHNAK (AHNAK nucleoprotein)
- EIF1 (eukaryotic translation initiation factor 1)
- TMSB10 (thymosin beta 10)
- CSF1 (colony stimulating factor 1)
- RPS6 (ribosomal protein S6)
- MIS18BP1 (MIS18 binding protein 1)
- ITGA6 (integrin subunit alpha 6)
- TJP1 (tight junction protein 1)
- MT2A (metallothionein 2A)
- PTK2 (protein tyrosine kinase 2)
- RPL12 (ribosomal protein L12)
- YWHAZ (tyrosine 3-monooxygenase/tryptophan 5-monooxygenase activation protein zeta)
- EMP1 (epithelial membrane protein 1)
- HSPA8 (heat shock protein family A (Hsp70) member 8)
- HNRNPA1 (heterogeneous nuclear ribonucleoprotein A1)
- DHX15 (DEAH-box helicase 15)
- CSDE1 (cold shock domain containing E1)
- IQGAP1 (IQ motif containing GTPase activating protein 1)

Decreased expression (100):
PDE4D, RPS2, CPED1, VCL, GAPDH, BMP10, B3GALT1, IMMP2L, SCD, NFE2L2, FOXP1, RBMS3, TAS2R14, GBE1, EFNA5, CCND1, BMP2K, CAMKMT, EGFR, GPHN, MACROD2, ALDH3A2, AEBP2, IRF2BP2, CDK13,
SDK1, RAB10, ZNF217, IFI16, PDE7B, EHBP1, GPATCH8, RFX7, SOS1, STAT1, MYO9A, GALNT5, NFIA, CEP350, KIAA0232, CRPPA, EIF4G3, TEAD1, CLIP1, ARHGAP32, PRH1, SQSTM1, UNC5C, NQO1, TUBA1B,
PARP14, IRS1, FBXL17, CYB5B, BRAF, ONECUT2, MYO5C, ZBTB20, ASCC3, KDM4C, SCAPER, ANKIB1, COMMD10, RPL34, PKP4, VTI1A, STXBP5, TOB1, NSD1, MYCBP2, S100A4, ANKRD13C, RPL14, FAM114A1, SETX,
CDK14, TXNRD1, TUBB, AP3B1, FCHO2, ZNF37A, PRKRIP1, BPTF, PHACTR4, MPP2, SOX6, ARMH4, ZNF407, ZNF638, BBX, RDX, IARS1, NAB1, HERC4, CFAP44, MTAP, EIF2AK2, KIF16B, CCDC138, ZNF800
